# CRCGN009_HEPG2_24H:F13

Organism: Homo sapiens
Source: Harmonizome dataset Carcinogenome Chemical Perturbation Carcinogenicity Signatures
Set type: small molecule perturbation
Association: gene-small molecule perturbation associations by differential expression of gene following small molecule perturbation
Measurement: gene expression by L1000 assay

tolazamide 40.0 um perturbation at 24 h in HEPG2 (Carcinogenome)

Increased expression (43):
STK10, ADRB2, GPATCH8, STIMATE, ANO1, EPHA3, HERC6, HLA-DMA, RPP38, MELK, MLLT11, IKBKE, GATA3, VGLL4, GATA2, RRS1, NFATC4, CEMIP2, PLSCR3, GPER1, JADE2, NUDT9, TIAM1, NUP133, EGF,
ZNF589, MIA, GABRP, SFRP1, OAS2, UGT2B28, DIPK1A, HNRNPCL1, LNX1, MAGEC2, MAGEA4, DRAP1, CHEK2, RNF38, MAGEA10, TSKU, CRABP1, WBP11

Decreased expression (27):
- ITGAE (integrin subunit alpha E)
- CASP7 (caspase 7)
- SLC7A5 (solute carrier family 7 member 5)
- NUP93 (nucleoporin 93)
- LDHD (lactate dehydrogenase D)
- IARS2 (isoleucyl-tRNA synthetase 2, mitochondrial)
- VAT1 (vesicle amine transport 1)
- CCNB2 (cyclin B2)
- DNAJA3 (DnaJ heat shock protein family (Hsp40) member A3)
- NT5DC2 (5'-nucleotidase domain containing 2)
- ST6GALNAC2 (ST6 N-acetylgalactosaminide alpha-2,6-sialyltransferase 2)
- HMGCS1 (3-hydroxy-3-methylglutaryl-CoA synthase 1)
- ATP6V1D (ATPase H+ transporting V1 subunit D)
- ZNF586 (zinc finger protein 586)
- MAPK13 (mitogen-activated protein kinase 13)
- RBM15B (RNA binding motif protein 15B)
- PLEKHJ1 (pleckstrin homology domain containing J1)
- DCK (deoxycytidine kinase)
- P2RX5 (purinergic receptor P2X 5)
- GIPC1 (GIPC PDZ domain containing family member 1)
- TLCD3A (TLC domain containing 3A)
- SELENOW (selenoprotein W)
- MYL5 (myosin light chain 5)
- SMYD3 (SET and MYND domain containing 3)
- DOHH (deoxyhypusine hydroxylase)
- RFK (riboflavin kinase)
- CCDC51 (coiled-coil domain containing 51)
